Organism: Homo sapiens
Source: Harmonizome dataset NIBR DRUG-seq U2OS MoA Box Gene Expression Profiles
Set type: drug perturbation
Association: gene-drug perturbation associations by differential expression of gene following drug perturbation
Measurement: gene expression by RNA-seq

Increased expression (23):
RPS9, COX7C, ATP6V0B, VPS28, MCRS1, MYL2, GUK1, KRT17, RABAC1, CST3, RPS11, ARPC4-TTLL3, LAS1L, BSG, MYL6, TNNI3, C1orf53, COX8A, BDKRB1, ITGB5, RHOC, TIMM17B, SRRT

Decreased expression (6):
- BCLAF1 (BCL2 associated transcription factor 1)
- YBX3 (Y-box binding protein 3)
- EEF1A1 (eukaryotic translation elongation factor 1 alpha 1)
- BBC3 (BCL2 binding component 3)
- TPT1 (tumor protein, translationally-controlled 1)
- IDI1 (isopentenyl-diphosphate delta isomerase 1)

Gene set: BE-58-FC64_10uM
Dose=10uM, 1-(8-(3-Cyanophenyl)-1,7-naphthyridin-6-yl)piperidine-4-carboxylic acid, Phosphodiesterase PDE4D Inhibitors targeting PDE4D (Novartis, 9998837)
Link: https://pubchem.ncbi.nlm.nih.gov/compound/9998837
